Set: CPD002 PC3 24H-felodipine-10.0
Species: Homo sapiens
Database: Enrichr library LINCS L1000 Chem Pert
Set type: genes differentially expressed after treatment with a drug or compound
Resource: https://clue.io/

Up-regulated or higher (54):
- IPO13 (importin 13)
- TALDO1 (transaldolase 1)
- CYP2E1 (cytochrome P450 family 2 subfamily E member 1)
- ASMTL (acetylserotonin O-methyltransferase like)
- ATP6V0A1 (ATPase H+ transporting V0 subunit a1)
- DNAH3 (dynein axonemal heavy chain 3)
- IGF1R (insulin like growth factor 1 receptor)
- TBC1D1 (TBC1 domain family member 1)
- KRT31 (keratin 31)
- INF2 (inverted formin 2)
- PLIN3 (perilipin 3)
- TP53AIP1 (tumor protein p53 regulated apoptosis inducing protein 1)
- NCR1 (natural cytotoxicity triggering receptor 1)
- NR3C2 (nuclear receptor subfamily 3 group C member 2)
- MSX1 (msh homeobox 1)
- ITGB4 (integrin subunit beta 4)
- ALDH7A1 (aldehyde dehydrogenase 7 family member A1)
- INTS9 (integrator complex subunit 9)
- CLEC4A (C-type lectin domain family 4 member A)
- MARS1 (methionyl-tRNA synthetase 1)
- LHCGR (luteinizing hormone/choriogonadotropin receptor)
- CCND2 (cyclin D2)
- SRCAP (Snf2 related CREBBP activator protein)
- AMACR (alpha-methylacyl-CoA racemase)
- SMARCD2 (SWI/SNF related BAF chromatin remodeling complex subunit D2)
- ARID4B (AT-rich interaction domain 4B)
- OGFOD1 (2-oxoglutarate and iron dependent oxygenase domain containing 1)
- TANC2 (tetratricopeptide repeat, ankyrin repeat and coiled-coil containing 2)
- STMN1 (stathmin 1)
- EXT1 (exostosin glycosyltransferase 1)
- HACL2 (2-hydroxyacyl-CoA lyase 2)
- ABI2 (abl interactor 2)
- CCL2 (C-C motif chemokine ligand 2)
- IPO9 (importin 9)
- ZFAND5 (zinc finger AN1-type containing 5)
- ITIH4 (inter-alpha-trypsin inhibitor heavy chain 4)
- DKFZP434A062 (uncharacterized LOC26102)
- FOXG1 (forkhead box G1)
- C6orf62 (chromosome 6 open reading frame 62)
- CAST (calpastatin)
- HNRNPH2 (heterogeneous nuclear ribonucleoprotein H2)
- POLR2I (RNA polymerase II subunit I)
- CHAC1 (ChaC glutathione specific gamma-glutamylcyclotransferase 1)
- BCKDHB (branched chain keto acid dehydrogenase E1 subunit beta)
- ITPR1 (inositol 1,4,5-trisphosphate receptor type 1)
- KCNQ2 (potassium voltage-gated channel subfamily Q member 2)
- PGAM1 (phosphoglycerate mutase 1)
- XBP1 (X-box binding protein 1)
- TAF1A (TATA-box binding protein associated factor, RNA polymerase I subunit A)
- NPR1 (natriuretic peptide receptor 1)
- PRPF18 (pre-mRNA processing factor 18)
- PIGH (phosphatidylinositol glycan anchor biosynthesis class H)
- PKLR (pyruvate kinase L/R)
- PXMP2 (peroxisomal membrane protein 2)

Down-regulated or lower (35):
HMGCR, MTCL1, DNPH1, NRCAM, DPY19L2P2, KNOP1, EIF4A1, LPCAT4, TMEM109, ENPP1, ABCG1, DHRS2, LINC00574, ITGB5, PRDX6, ANKRD12, ADAM18, CHD7, CLN3, ABCF3, CEP135, CPNE6, CTDP1, ACYP2, ACOX1,
GPATCH8, CD81, DNAH17, DYNLL1, ITPK1, EP300, CDK16, COL8A1, HHEX, FAM163A
